Set: Influenza A_mouse_blood, 10 days post-infection_GSE57384_microbe:308
Species: Mus musculus
Database: Enrichr library Microbe Perturbations from GEO
Study: GSE57384
Set type: genes differentially expressed after infection
Resource: http://www.ncbi.nlm.nih.gov/geo/

Up-regulated or higher (334):
Czib, Zfas1, Iglc3, 5730408K05Rik, Mirt1, 9530009G21Rik, 9930111J21Rik2, Sp140l1, A530040E14Rik, A630001G21Rik, Abhd17b, Adam19, Adgre5, Ahnak, Aim2, Akap13, Apobec1, Apobec3, Arglu1, Arhgef12, Atf3, Atf4, Atf6, Atp2b1, Atp6v0b,
Bank1, Baz1a, Baz2b, BC005685, Bcl2a1a, Bhlhe41, Birc3, Blk, Blnk, Btg1, Btk, Sp140l2, Cacna1e, Calm1, Capg, Casp1, Casp4, Ccdc28b, Ccl5, Ccnl1, Ccrl2, Cd180, Cd19, Cd2, Cd22,
Cd24a, Cd274, Cd2ap, Cd37, Cd38, Cd44, Cd47, Cd53, Cd55, Cd69, Cd74, Cd79a, Cd79b, Cd86, Cers2, Clec4d, Clk1, Clk4, Crip1, Csf3r, Ctla4, Ctsh, Ctso, Ctss, Cxcl2,
Cxcr2, Cxcr5, Cyb561a3, Cybb, D8Ertd738e, Dazap2, Ddx5, Ddx6, Dennd4a, Dhx9, Diras2, Dnajc7, Dock2, Dusp1, Ebf1, Egr1, Eif1, Eif3a, Eif4a2, Eif5, Emp3, Ero1b, Fam111a, Fam177a, Fbxw13,
Fos, Fosb, Foxp1, Fus, G530012D18Rik, Gas5, Gba1, Gbp3, Gdap10, Ggnbp2, Gla, Atp6-ps, Zfp992, Ubb-ps, Gm5431, Gvin-ps3, Gvin-ps5, Gvin4, Gnl3, Gns, Lilrb4b, Gpcpd1, Gpr137b, Gpr171, Grina,
H2-Aa, H2-Ab1, H2-DMa, H2-DMb2, H2-Eb1, H2-L, H2-Ob, H2-Q6, H2-Q7, Hnrnpdl, Hnrnph1, Hsd17b8, Hsp90b1, Hspa5, Idh3g, Ier3, Ifi30, Igha, Ighv1-72, Ighv14-2, Igkv1-117, Igkv6-23, Ikzf3, Il1b, Il1r2,
IL1F9, Il5ra, Impact, Iqgap1, Irak3, Itga4, Itgam, Itpr1, Jak2, Jmjd1c, Jun, Kctd12, Kdm7a, Klf2, Klf6, Kmt2d, Kynu, Lamtor3, Lifr, Lilra6, Lilrb4a, LOC433053, Lsp1, Luc7l2, Ly6e,
Ly6a, Lyn, Macf1, Maff, Malat1, Malt1, Man1a, Map1lc3b, Map3k5, Map4k1, Mat2a, Mcl1, Mcoln2, Mef2c, Mgst2, Mmp8, Ms4a1, mt-Co2, Mtdh, Mtpn, Myadm, Myc, Myo1e, Myo5a, Nap1l1,
Nckap1l, Nfil3, Nfkbia, Nfkbiz, Ngp, Nop56, Nrdc, Oaz2, Odc1, Ogt, Or2m13, Pax5, Pcmtd1, Pdia4, Pgap1, Pira2, Pisd-ps3, Pkig, Plac8, Plaur, Pld4, Plk2, Plp2, Pou2af1, Ppp1r15a,
Ppp3ca, Prpf38b, Ptgs2, Ptpn22, Ptprj, Pts, Rab24, Rab30, Ralgps2, Rasa3, Rasgrp2, Rassf4, Rbm25, Rbm39, Rbm5, Rel, Rgs1, Rgs2, Rhob, Rn4.5s, Rn7sk, Rnf13, Snord3b4, Rps13, Rsrc2,
Rsrp1, S100a11, S100a4, S100a6, S100a8, S100a9, Saa3, Samd9l, Samhd1, Sbds, Scarna17, Scd1, Scpep1, Sec11c, Septin11, Serinc3, Setbp1, Sf3b1, Sgms1, Sh3bp5, Sharpin, Shisa5, Siglecg, Sik1, Skap2,
Slc3a2, Slc9a7, Slfn4, Smap2, Snhg5, Snora23, Snora44, Snora5c, Snord104, Snord22, Snord38a, Snord47, Snx2, Snx5, Sp110, Sp140, Srek1, Srgn, Srp54c, Srrm2, Srsf2, Srsf5, Srsf6, Srsf7, Stk17b,
Stk38, Stx4a, Stx7, Stxbp3-ps, Sub1, Syk, Syvn1, Tagln2, Tcf25, Tcf4, Themis2, Tlr1, Tmem123, Tmod3, Tppp, Tra2b, Trappc6b, Trib1, Trim34a, Tubb6, U2af2, Ubc, Unc93b1, Usp8, Uvrag,
Vim, Wdfy4, Xist, Yeats4, Zc3h7a, Zcrb1, Zfand5, Zfp36, Zmym5

Down-regulated or lower (266):
Atp5mj, Hpf1, A130014H13Rik, Actr3, Aftph, Ahsa1, AI504432, Ak6, Alas2, Alox12, Anapc13, Anp32e, Ap2m1, Aqp11, Arf3, Arl6ip1, Arpp21, Art2b, Atox1, Atp1b1, Atp5f1a, Atp5f1b, Atp5f1c, Atp5f1e, Atp5if1,
Atp5mc3, Atp5me, Atp5pf, Bcl11b, Bex3, Bnip3l, Calm3, Capza1, Cbx3, Ccnd2, Ccni, Ccr9, Cd226, Cd27, Cd28, Cd3d, Cd3e, Cd3g, Cd4, Cd8a, Cd8b1, Ciart, Cops9, Cox6b1, Cox6c,
Coxfa4, Cript, Ctla2a, Ctla2b, Cxcl13, Dapl1, Dgkz, Dnai4, Dnajc3, Dntt, Dynlrb1, Eef1a1, Eef1b2, Eeig1, Eif1ax, Eif3m, Endou, Ezh2, Fau, Fyb1, Gbp4, Gbp8, Gins4, Gm12191, Supt4b,
Rpl32l, Gm6402, Gm6682, Gng11, Gp5, Gpx1, Gpx4, Gzma, H2ac7, H2az2, H2bc14, H2bc6, H2bc7, H2bc9, H4c1, H4c14, H4c16, H4c2, H4c3, H4c4, Hdac2, H2ac22, H2ac23, HIST1H2AP, H2bc23,
H4c18, Hmgb2, Hmgn2, Hnrnpf, Hsbp1, Hspa8, Hspe1, Ift80, Il2rb, Itk, Itm2a, Klhl6, Laptm5, Lat, Lbr, Lck, Lcp2, Lef1, Leprotl1, Lsm12, Lyz2, Micos10, Mier1, Mir682, Mir684-1,
Mllt3, Mns1, Mrpl15, Mrps18c, Ms4a6b, Msh2, Myb, Myl6, Myl9, Ndufa1, Ndufa2, Ndufa9, Ndufb6, Ndufc2, Nkg7, Nlk, Nono, Nsg2, Nsmce1, Ostc, Paip2, Pcbp2, Pdcd5, Peli1, Pf4,
Pfdn6, Pgk1, Pigyl, Pin4, Polr2l, Ppbp, Ppia, Ppp1cb, Ppp1r11, Ppp1r14b, Prdx2, Prkcq, Prpf38a, Psma6, Psma7, Rad21, Rag1, Ran, Rap2c, Rbm17, Retnla, Rexo2, Rgs10, Rhoh, Rn18s,
Rn28s1, Rnase6, Rnf169, Rnf7, Rorc, Rpl19, Rpl27, Rpl3, Rpl31, Rpl34-ps1, Rpl35, Rpl9, Rplp0, Rplp1, Rplp2, Rps10, Rps11, Rps14, Rps15a, Rps15a-ps6, Rps16-ps2, Rps17, Rps18, Rps21, Rps23, Rps24,
Rps27rt, Rps28, Rps3, Rps5, Rps9, Rpsa, Rras2, Satb1, Sdhc, Sec61b, Selenop, Selenow, Sem1, Set, Sh3kbp1, Skap1, Slamf1, Slc2a3, Slc9a9, Slfn1, Snrpd2, Snrpe, Snrpf, Snrpg, Spcs1,
Spcs2, Sptssa, Ssrp1, St13, Stmn1, Sumo2, Tbc1d8, Tcf7, Trgv6, Tex261, Tgtp1, Themis, Thy1, Tmem258, Tmem50a, Tmsb10, Tomm7, Tox, Trappc3, Trat1, Trav12-2, Trav14d-3-dv8, Trav4d-4, Trbv13-2, Trdv2-2,
Trim59, Trp53inp1, Trpc4ap, Tuba1a, Tuba1c, Tubb5, Txk, Uba52, Uchl5, Uqcrfs1, Uqcrh, Vezf1, Vps26b, Ywhah, Znrf1
